Organism: Rattus norvegicus
Source: Enrichr library DrugMatrix
Set type: genes differentially expressed in rat or human cells and tissues after a compound
Resource: https://ntp.niehs.nih.gov/drugmatrix/

Up-regulated or higher (301):
Abcc2, Abi1, Acsl4, Ahcy, Akr1b15, Akt2, Alb, Anapc11, Ap1ar, Ap2m1, Arf4, Arfgap3, Arl2bp, Armcx3, Asns, Atp6v0b, Banf1, Bckdhb, Bet1, Brd2, Brms1, Btf3, C17h6orf62-ps1, C1qbp, C9,
Cacul1, Canx, Casp4, Ccdc86, Ccng1, Cd14, Cebpd, Chmp5, Cisd1, Cks1b, Cnppd1, Commd6, Copa, Cops4, Cox7a2l, Cp, Cpn1, Creg1, Creld2, Ctsf, Ctsl, Cyp26b1, Cyp2c6, Dclre1a, Ddx24,
Derl1, Desi2, Dgat2, Dnajb9, Dnajc3, Dohh, Dpagt1, Dph3, Eef1b2, Eef2, Eif3a, Eif3g, Eif4ebp1, Eif4g2, Eif5, Emc10, Emc3, Erlec1, Erlin1, Exosc4, Exosc5, Fam111a, Fkbp11, Fmo5, Fth1,
Gabarap, Gadd45a, Gars1, Gc, Gdi2, Gfer, Glmp, Gmppa, Gnpnat1, Golga7, Gpat4, Gpnmb, Grn, Gtpbp2, Guk1, H1f0, Hadhb, Havcr1, Hbp1, Hbs1l, Herpud1, Hikeshi, Hip1r, Hmox1, Hnrnpf,
Hspa13, Hspa5, Hspa8, Hspb8, Iars1, Ide, Ifrd1, Il6st, Ipo4, Ipo7, Irak1, Itgb1, Ivns1abp, Jpt2, Jtb, Kcna2, Kdelr1, Kdelr2, Klc1, Klf4, Klf6, Kmt5a, Lamp2, Lamtor1, Lcn2,
Ldha, Lgals3, Litaf, Lman1, Lmbrd1, LOC100912041, Lsm5, Lsm8, Magt1, Maml3, Manf, Map2k1, Map2k5, Map3k12, Mapk6, Mat1a, Mgat2, Mknk1, Mogs, Mrpl52, Mrpl9, Mrto4, Mthfd2, Mtor, Nap1l1,
Nlgn2, Nme2, Nob1, Nomo1, Nploc4, Npm1, Nsa2, Nupr1, Nxt1, Odc1, Osbpl9, Oser1, P2ry2, P4hb, Pck1, Pck2, Pde4b, Pdia3, Pdia4, Pdia5, Pelo, Pfdn5, Pgrmc1, Phb2, Pitpnb,
Plaa, Plk2, Plpp5, Pmvk, Pnpla2, Pnrc2, Polr2i, Ppp1cb, Ppp1r15a, Psmd4, Psme3, Pttg1ip, Rab5a, Rab5if, Rab6a, Rack1, Ran, Rcl1, Rexo2, RGD1561181, RGD1565157, Rheb, Rhoa, Rnf10, Rnf181,
Rnf7, Rnh1, Rpl10, Rpl10a, Rpl12, Rpl32, Rpl39, Rpl6, Rpp14, Rps15, Rps17, Rps19, Rps20, Rsad2, Sars1, Sdcbp, Sec11a, Sec11c, Sec22b, Sec23b, Secisbp2l, Selenof, Selenow, Serp1, Sert1,
Sfr1, Slc17a5, Slc31a2, Slc35f5, Slc38a2, Slc3a2, Slc48a1, Slc6a9, Slpi, Smim14, Smim7, Sms, Sod2, Sox4, Spcs3, Spop, Srm, Srp72, Srsf5, Ssr1, Ssr2, Ssr3, Stat3, Stbd1, Stmn1,
Stt3b, Stx5, Sypl1, Tatdn2, Tbca, Tceal9, Tcp11l2, Timcc, Timm10, Tmed10, Tmed2, Tmed7, Tmed9, Tmem147, Tmem205, Tmem214, Tmem248, Tmem256, Tmem39a, Tmt1a, Tor1aip1, Tpp1, Tprg1l, Tram1, Tsku,
Tuba1b, Tubb5, Txndc12, Txnl4b, Ubald1, Ube2b, Ubr5, Ugdh, Uhrf2, Use1, Usf2, Uso1, Vdac2, Vmp1, Wars1, Wbp2, Wdr45, Yae1, Ybx1, Ybx3, Yipf5, Zfand6, Zfp36l1, Zfp598, Zranb2,
Zwint

Down-regulated or lower (299):
Hnrnpm, Bcap31, Decr1, Tpt1, Vdac3, Ebpl, Pcbp1, Ei24, LOC100910973, Hrg, Ephx1, Lyplal1, Cav1, Uqcrc2, Vamp5, Psmd5, Slc22a1, Eci3, Psma2, Degs1, Abhd2, Apoa2, C4bpb, Furin, Ppp1r3c,
Itpa, Lsr, Acta2, Vps9d1, Gldc, F10, Cpb2, Psmb3, Sult1a1, Diaph1, Cxcl11, Pigr, Avpr1a, Nsdhl, Rarres2, Cxcl9, Rab17, Gusb, Atp5f1a, Rnls, Ndufa3, Tpm4, Ugp2, Gamt, Nrep,
Dnaja2, Septin9, Fam91a1, Cyp1a2, HSD3B, Lrrfip1, Tmem176a, Cldn3, Vegfa, Dusp3, Pdk1, Lhpp, Tagln2, Snx3, Dio3, Srd5a1, Egln3, Rrp7a, Rbp1, A2m, Mif, Mdh2, Cyp4f6, Cmtr1, Pgam1,
Cfi, Ptgr1, Mrps7, Akr1c14, Prdx1, Abcb11, Stard7, Acadl, Hcfc1r1, Rras, G3bp2, LOC120101643, Plbd2, Serpinb9, Tcp1, Cdh17, Gclc, Pyroxd2, Trap1, Tspan31, Bsg, Cyp51, Psmb10, Sptbn1, Gstp1,
Lgals3bp, Nme3, Rraga, Tgm2, Agrn, Cideb, Mal2, Reln, Cnp, Calm2, Spp2, C3, G0s2, Cltc, Mfge8, Hmga2, Fads1, Psmc4, Tceal8, Sub1, Itih3, Ugt2b15, Lcat, Atp5pb, Ca3,
Ubl3, Ppp2ca, Hspe1, Rhoc, Mgat4b, Rbm10, Tspan3, Gpm6a, Tsen34, Glod5, Pecr, Nherf1, Adss2, Fam162a, Slc22a18, C13h1orf115, Myh9, Nipsnap1, Psmb9, Flna, Tspan12, Acta1, Dnase2b, Rnf130, Gstt3,
Samm50, Uqcrh, Arhgap8, Psme2, Urah, C18h18orf32, Tes, Gstm1, Pdlim1, Rab11a, RGD1564906, Adm, Lamp1, Cdh1, Sc5d, Ppfibp1, S100a16, Serpina3m, Col18a1, Asgr1, Nedd4, Ndufb8, Ldhal1, Calm3, Apoe,
Rbbp7, Vtn, Ndufa5, Ndufb7, Hprt1, Epcam, Slc39a4, Gbe1, Skap2, Atp5f1c, Ola1, Akr7a3, Psmd2, Palm2akap2, Crym, Glod4, Slc4a4, Gda, Adi1, Laptm4b, Atp5mc3, Sdhb, Popdc2, Upb1, Psmb7,
Msrb1, Btbd2, Anxa5, Etfb, Adtrp, Usp14, Cyp2e1, Immt, Pgk1, Comt, Tagln, Ndufb10, Hadh, Psma1, Dars1, Serpina3n, Mrfap1, Cd1d1, LOC685548, Tnfrsf12a, Sh3bgr, Dync1i2, Tubb4b, Cd302, Puf60,
Wdr1, Ndufs7, Pkp2, Pah, Dynll1, Sdf4, Acaa2, Slc16a3, Psme1, Pkdcc, Apoa1, Plin3, Yipf1, Ang, Fabp1, Mrps16, Nipsnap3a, Cyp2c22, Cryab, Rnf128, Ttn, Cd63, Glul, Selenop, Nfe2l2,
Gnb1, Ostf1, Mrpl16, Hmgn3, Ube2v2, Dynlt3, Mgmt, Cdo1, Trappc1, Sulf2, Khk, Esd, Sqor, Perp, Ndufaf8, Tm4sf4, Ethe1, Churc1, Nit1, Aldh3a2, Dynll2, Snw1, Dpp4, Mrps12, Mtarc2,
Pnrc1, Cavin3, Pdlim5, Orm1, RGD1565889, UGT1A6, Psmb4, Pgap6, Ninj1, C2, Echdc1, Selenbp1, Rps11, Bzw1, Mgat1, Slc40a1, Cyp3a18, Egln1, Itm2c, Myadm, Serpina10, Apcs, Clu, Acadvl

Gene list: Rapamycin-20 uM in DMSO-Rat-Primary rat hepatocytes-0.67d
